# BRD-K75506133

Organism: Homo sapiens
Source: Harmonizome dataset LINCS L1000 CMAP Chemical Perturbation Consensus Signatures
Set type: small molecule perturbation
Association: gene-small molecule associations by differential expression of gene following small molecule perturbation
Measurement: gene expression by L1000 assay

Increased expression (187):
CD163, MSRA, PAXBP1, PSD3, CA8, MS4A4A, CBFB, MAPK10, MERTK, ZNF12, ADGRA3, ADAT1, PSMD14, HAT1, HLA-DMB, CREBZF, ITPR1, CLIC2, GTF3C3, NPL, TRMT11, DDX18, CEP170, HHEX, GALNT12,
SNRPD1, GPHN, TGFA, ASPM, SPP1, GGA2, ARL5A, ROCK2, TLR1, DCLRE1A, RAD51AP1, RO60, CCNT2, CALU, NAE1, CTSK, SLC27A2, ZC3H15, SLC25A40, SSX2IP, MS4A6A, FPR3, ZNF75D, FGF1, TASOR2,
RPIA, POLR1F, VSIG4, RNASE6, MAGI2, MYLIP, NGDN, NUP205, SPIN2A, SEPHS1, CUL5, C1orf54, DHX35, E2F6, UCHL5, TMEM243, SLCO2B1, NIF3L1, NRN1, GOLGA4, NIPSNAP2, PTPRC, ZBTB1, FOLR2, PAXIP1,
ADAMDEC1, F13A1, GMCL1, WEE1, OR5I1, DCSTAMP, DCHS2, AP1AR, ALOX5AP, CACNB2, MED17, CD9, THUMPD1, SMC2, CHMP2B, DLG1, ADORA3, STK32B, EIPR1, DNAJC9, SF3B1, DNAJC10, CEACAM6, CRYL1, DCK,
TCN2, SNORA21, ZMYND11, TRMT2B, ZNF195, FRYL, AMPD3, RAB11A, TERF2, GABPA, LYPLA1, CCNJ, CD53, TWF1, ACSM5, BZW1, SCIN, ANKRD49, UBA6, MARCHF7, CHMP3, ELK4, OSBPL1A, MAIP1, ATG14,
SHTN1, MCM9, ZNF273, UTP18, AGK, RPL23AP32, CNIH1, MREG, SPARCL1, MOB4, ERCC3, DCPH1, ZBTB35, DENND1B, GJA4, COQ10B, MAD2L1, PTPRO, KLHL23, VRK1, NEMF, MYCBP, LMO2, GCFC2, DCTN6,
HSD17B11, METAP2, EPS8, TCIM, NEIL1, PRKD3, RNF138, HLA-DQA1, SLC4A4, SUB1, IGFBP7, RNASE1, MGAT4A, SSB, COMMD10, KANSL2, SREK1, FAT1, PIK3IP1, MATR3, ALDH8A1, MARCHF1, AIMP1, SNRNP27, DAB2,
ATRX, MAN1A2, TXNRD3, AMD1, STK39, FUBP1, MCTP1, LAMTOR5, LTF, PRELID3B, C1QB, PTER

Decreased expression (264):
RABAC1 CPTP BCAT2 PRMT2IP HOXC13 CLPB AURKAIP1 GCDH ADGRE3 NAPA PNPLA6 BST2 DAPK3 ENTREP2 TMEM160 ECSIT DKKL1 SLC1A5 PIN1 BRDT UQCRC1 RNF25 CELSR3 CDK5R2 ZNF79
BORCS6 TRAPPC8 NFKBIL1 CALM3 PKN1 CTSF ASCC3 FBXO24 LILRA3 SRY INSL3 CNOT3 PELP1 PCYOX1L STRN4 CATSPERZ APOA1 TMEM222 ATG9A PCYT2 TFPT ITPK1 CCNA1 TMPRSS4 HMGCL
FADS3 IRF1 BRMS1 PSMF1 P3H1 CHAC1 SH3BP2 MAPK8IP1 EXTL3 CHGA MAP2K2 NPR1 TESPA1 KDM5C CC2D1A DDX4 LRFN3 LILRA1 TNP1 KPTN USP5 IRF3 FAM30A NMRK2 RASSF7
MRPL28 CCL27 MAP4K2 SST CAVIN3 BAK1 ACRV1 PWWP3A ARHGAP28 KIF1C GSDMD DDRGK1 COLQ SGCG ETFB CDC42EP4 COLGALT1 POMGNT1 MISP SSNA1 HIF1AN OXT EGLN2 ZDHHC8BP UBE2S
LIN37 POPDC3 MEST GMPPA MROH7 LMCD1 PLAAT3 SMG5 TCP11 ESRRA SARS1 CDC25B SMG6 DOHH PRKACA TRIM28 MMP17 TMEM115 SYMPK AP2S1 PAFAH1B3 GCAT NADSYN1 PCDH1 ARL4D
TBC1D17 EDIL3 ABHD8 BBC3 ALOXE3 SOCS7 DHCR24 IFI35 ACTL7B WIZ SCAMP2 MICU1 GATA4 APEH ROBO4 DPEP3 FNDC11 SIRT2 FLNA NPPA TOP6BL OSR2 PRSS1 NR4A1 IZUMO4
SND1 TSBP1 CACFD1 VWA1 SLC12A9 CXCR2 LMBR1L NDOR1 PDHA2 APOA4 NADK TONSL MIIP DMAC2 DOK4 PLOD3 GLI3 TNNT1 BRAP NDST1 ZFAND3 AAMDC HSPB3 SYT5 NECTIN2
RETREG2 RHOG CBARP WFS1 CCR3 MAD1L1 OXCT2 ALLC MGAT1 SHARPIN PGK2 L1CAM SLC9A1 TOP3A FRS3 ATG3 UBN1 NAA10 LGALS3BP CCNE1 IFITM2 FZR1 ODF1 ISOC2 PGLS
CDIPT TMEM53 ARFRP1 RRBP1 ARID3B GRAP POMT2 AKAP8L PSORS1C1 TNIP1 PLPPR2 ZNF787 EXOSC1 CBS TCP11L1 YIPF3 RUNX1T1 PTPRS PSME2 MAZ ITPKC PPCDC THAP3 PVR RGS3
IL15 PRM1 ANKRD53 ATP13A2 TEAD4 TSEN34 TECR CDKN2B TMED9 ARL6IP4 ATG2A IQCC FAM50A RNPEPL1 IRGC CCN5 NDUFV1 TENM3 RBM42 PIN1P1 DNM2 CCDC70 MEA1 ADISSP USP32
NECTIN1 MACO1 MAVS PLD3 UBQLN3 GALK1 KDM4A POLR2E DCAF15 CIC PTGER2 ALG3 ARMC7 IL37
